# MDFIC

Organism: Homo sapiens
Source: Harmonizome dataset LINCS L1000 CMAP CRISPR Knockout Consensus Signatures
Set type: gene perturbation
Association: gene-gene associations by differential expression of gene A following perturbation of gene B
Measurement: gene expression by L1000 assay

MyoD family inhibitor domain containing. This gene product is a member of a family of proteins characterized by a specific cysteine-rich C-terminal domain, which is involved in transcriptional regulation of viral genome expression. Alternative translation initiation from an upstream non-AUG (GUG), and an in-frame, downstream AUG codon, results in the production of two isoforms, p40 and p32, respectively, which have different subcellular localization; p32 is mainly found in the cytoplasm, whereas p40 is targeted to the nucleolus. Both isoforms have transcriptional regulatory activity that is attributable to the cysteine-rich C-terminal domain. Alternative splicing results in multiple transcript variants. [provided by RefSeq, Oct 2009] (NCBI Entrez Gene Database, 29969)

Increased expression (250):
RPS4Y1, HS2ST1, PLN, A2M, SERPINF1, CDC20, MGP, MAP7, COPS7A, KDM5D, SELENOP, FRZB, ASPN, RGS5, RAPSN, HBB, METRN, MBD1, RAPGEF5, EIF1AY, IDH2, CPE, SORBS1, FAR2, ADGRF5,
PDLIM3, JCHAIN, CHRDL1, ALDH1A2, RARRES2, RNASE6, IGF1, TFF1, BPHL, NID1, CCL21, VCAM1, SPARC, MYH11, SLC37A4, NR2F1, CCNF, TFF3, FASN, CD200, NPEPL1, CD93, MCF2L, MAF, PXMP2,
TMT1A, GREM1, PRKACB, ENPEP, TSPAN7, LPAR6, JPT2, SPARCL1, AKR7A2, HMGB3, SLC39A8, MLF1, TPPP3, CXCL12, SELENOW, TMX4, DNAJC12, SDC1, KLHDC2, NVL, AQP1, NUCKS1, CXCL14, TFPI, FABP1,
MARCKSL1, MYO1D, AOC3, CR2, RTN1, IGFBP5, CDH1, KYNU, AGR2, PTPRD, CCL19, SCNN1A, AGT, FADS1, PCGF2, RAMP1, RNF144A, FOXM1, FGFR3, RAB25, ALDOC, MAOA, HNRNPL, CEP15, PBX1,
SLC2A4RG, DLGAP5, CHN2, HADHA, GAPDH, OLFM1, ACKR3, DNASE1L3, LPAR1, ASCL1, REG1B, EPHB2, ADH1B, ADIRF, TGFB3, ELOVL6, CAMK2N1, TOX3, CNPY3, BIRC5, PITPNC1, DCLK1, TBC1D31, CEACAM5, HSD17B8,
SYNE2, INSIG1, MOCOS, MEN1, CAND1, DNMT3A, ADAT1, MAL, WWOX, EAF2, HMGN5, GIMAP6, SPON1, ESD, EIF4E, DOCK4, SKAP2, TIMP3, TMEM231, LSM5, ALDH1A3, LXN, FOXA1, NQO2, EPYC,
PRIM1, SORBS2, PCSK1, MCM6, HGSNAT, RFC5, KLRB1, CD99, SMTN, ZBED1, KHK, CDCA3, SKIC8, ZFHX3, SLC27A2, RARRES1, GINS1, MTUS1, NTS, AQP3, LIMCH1, SALL2, ACTG2, RPA3, TMEM38B,
MFAP4, LSM2, UGT2A3, ADGRG6, GIPC2, NAAA, SNX10, IMPA2, COL15A1, TBC1D15, UGT2B17, LIG1, H2AZ2, GAS2, REG3A, GCK, ICA1, SPRED2, FABP6, YEATS4, SLC25A15, RNASEH2A, CILP, L1TD1, CACNB2,
NEBL, CLMN, DHTKD1, CRISPLD2, THYN1, UNG, GBA3, GSS, OSBPL8, AKR7A3, DMBT1, DCXR, PHB2, DCK, HMGB1, HEY1, ST3GAL6, MYBL2, NMU, INPP5A, TRMT5, RAB13, FTO, KIF15, COL14A1,
TM7SF2, EPCAM, PDZRN3, AKR1B1, BMI1, ST6GAL1, SNRNP25, EMP2, FANCL, GINS2, ABHD10, STIMATE, GALC, SPINT2, TMX1, MNS1, TOR3A, LANCL1, CLCA1, DPYSL3, LACTB2, PPA2, SEPTIN7, EPS8, TRIB2

Decreased expression (249):
STC2 CHAC1 XIC TNFSF10 FIS1 ANXA3 H2AC6 SGK1 TIMM22 S100A10 SLPI HMOX1 MYOF GABRP CA2 IFI27 MVP NEAT1 AMOTL2 TNNT1 TNNC1 NFATC3 TCTA GADD45A RND3
H2BC5 FOLR1 CLIC3 ISG15 ANXA1 CAPG BASP1 PLAUR MXRA7 ASS1 H2BC12 GPRC5A SLC6A14 PITX3 GSTP1 KLK10 ASNS IL32 KLK11 MIR22HG FTH1 SULT1C2 PI3 CXCL8 DKK1
CRYAB PDZK1IP1 RGS4 ADM SCGB2A1 IFRD1 REXO2 TNFRSF12A RHOBTB3 CHI3L1 ENC1 FOXD1 BST2 MAP1LC3B NRIP3 FGF9 CLTB IFIT3 KRT17 DNAJC2 MYBPC1 KRT14 BEX1 MXI1 KRT23
CTSB PEG10 TRIM22 TSPO CDH3 FHL2 KLF2 STXBP2 WARS1 CEBPB RAP2B SERPINB2 SLC38A1 SLC7A5 SLC2A1 BDNF SH3GL3 PPFIA1 CDKN1A MET CD55 IFIT1 CAV1 SLC35G2 LOX
PEG3 ITGAM VNN1 TUFT1 PLK2 FOSL1 STAT6 PPP1R15A RRAS IER5 PHLDA2 RBM34 H1-2 PSG5 IRF1 MECOM HK2 ZNF395 HSPA1A BUD31 FXYD5 FADS3 KRT16 UBE2H TENT5A
TM4SF1 JUNB CTTN IFI44L RBMS1 EMP1 CXCL10 TPST2 POPDC3 PMAIP1 OXTR HTRA1 PTPRE ANXA2P2 NUPR1 TFF2 LARP6 PRSS23 SEMA3C LY6E S100A11 PFKFB3 FNDC3B DNAJB2 JMJD6
S100A9 EIF5 SH3BGRL3 MCL1 SAMD9 SQSTM1 TNFRSF10B BEX3 ENTPD4 PAM DNAJA3 IGF2BP3 CAV2 RABAC1 MICAL2 LY96 LGALS3 MMP7 NOTCH2NLA ATF3 VEGFC GJA1 MYC SLC7A1 CCND1
NPC1 MICB PDGFC CXCL2 DSG3 TMEM243 EGR1 CD151 SNAPC1 RSAD2 PRNP TUBA4A SERPINB8 AMIGO2 GNAI1 SMAD7 PHLDA3 NFKBIA GLRX PSAT1 FSD1 GOLGA8A AHNAK GGT1 RAB11FIP1
ADCY7 BCL3 ATP6V0E1 ATP6V1F HOMER1 KRT5 IFI16 CKS2 EMC3 H2BC21 ATP6V1C1 AREG SLN TM9SF3 ARL4A FZD2 TNFAIP2 ERBB4 DDIT3 CTSD CERS4 RELB EMP3 ARPC1B CAPN2
PXDN FTL DSP EZR HSPB1 KLK5 LTBP2 YRDC OAT LRRN3 PLAAT3 SOX4 GBP2 VLDLR HACD1 MPPED2 CHI3L2 ALOX5AP IGFBP6 POLR2J2 MME TSPAN5 MLLT11 VTCN1

Link: https://ncbi.nlm.nih.gov/gene/29969
